CPC005 MCF7 6H-ha 1100 hydrochloride-10.0
Homo sapiens, Enrichr library LINCS L1000 Chem Pert

Set type: genes differentially expressed after treatment with a drug or compound
Resource: https://clue.io/

Up-regulated or higher (6):
FSD1 HNRNPA3 GNB1L CLCNKB FBLN2 CHCHD7

Down-regulated or lower (9):
GYS1 CPNE3 SGCB COL8A1 FMO2 GNAT1 GAR1 ATP2B2 DHRS2
